# FPGS

Organism: Homo sapiens
Source: Harmonizome dataset CM4AI KOLF21J CRISPRi Gene Perturbation Atlas
Set type: gene perturbation
Association: gene-gene perturbation associations by differential expression of gene A following perturbation of gene B
Measurement: gene expression by RNA-seq

folylpolyglutamate synthase. This gene encodes the folylpolyglutamate synthetase enzyme. This enzyme has a central role in establishing and maintaining both cytosolic and mitochondrial folylpolyglutamate concentrations and, therefore, is essential for folate homeostasis and the survival of proliferating cells. This enzyme catalyzes the ATP-dependent addition of glutamate moieties to folate and folate derivatives. Alternative splicing results in transcript variants encoding different isoforms. [provided by RefSeq, Jan 2014] (NCBI Entrez Gene Database, 2356)

Increased expression (225):
CPN2, TTR, PDCD1LG2, CRYGN, MESP1, UGT1A8, UBE2QL1, ZNF843, TGM5, BHLHE40, FBLN7, C19orf67, LEP, APOL6, BTNL2, DSG1, CCR6, GHRH, GOLGA8Q, KASH5, TGM1, ADCY4, UCP3, AMPD1, CD22,
TNNI1, KLRK1, EPB41, SOX1, NKAPL, SLC5A7, GPR52, DUXB, SIRPB2, KRT27, SCN2B, LIPN, ANKRD22, LRRC56, DSG3, FAM9B, ABCA6, ABCA4, RTP4, KCNU1, LY6H, ACY3, HMX3, RPEL1, C1GALT1C1L,
SLC28A3, PRLH, CD300A, C3orf22, PAX6, SLC10A5, COL20A1, CIMIP2C, FAM220A, APOBEC3A, HSPA6, DOK7, FCMR, DYNLRB2, SYT15, MS4A5, LTF, FRG2C, PROP1, C20orf204, ACP4, CFAP276, CBY2, CCN5, NAA80,
ZAR1, MCHR1, AVPR1A, SMCP, MOV10L1, SCN10A, MAG, C4orf17, DMP1, OASL, PCDHA5, PVRIG, NTRK2, XPNPEP2, ANXA10, MEOX1, IL1R1, PLD4, GSC, NPFF, RNF113B, MIP, TLR1, CYP3A4, SLC22A25,
HLX, PAGE2B, QNG1, TIGIT, TP53AIP1, A3GALT2, MYF6, EDN3, EFCAB9, GRK1, CLEC7A, HS3ST6, DES, EPX, ALOX15B, PRR15L, ALOX5AP, MAPK10, IHH, ZNF676, KCNC2, IL21R, GOLGA6A, LGALS12, ERVV-1,
KCNA7, MEIS1, ADCY2, CASQ2, FAM151A, WNT6, MOS, NCR3, GPR62, TRADD, MUCL1, EVPLL, CMTM5, ITGA8, UTS2B, PTPN20, KCNV1, C1orf185, AMER2, RNF223, TWIST1, NR2F2, DBH, SLN, PADI6,
OR5A1, ST18, KCNH6, WFDC13, CYP4B1, AOC1, ABRA, SLITRK1, FOXG1, POTEF, POTEE, MT1A, AHSG, DEFB134, SLC38A11, KCNJ13, GNL2, ATIC, VIPR2, GPRIN2, MTMR14, GULP1, UBE4B, ZNF836, ZSCAN2,
APOBEC3D, MFAP3L, NGB, BRINP2, NPIPB4, ALOXE3, CEP295NL, ANKRD24, PRXL2A, PRELID2, ZNF423, GLRX, IRAK2, TDRKH, RSL24D1, ALX3, FOS, UBOX5, FAM149B1, ZNF766, RIOX2, TCTA, PGGT1B, SPAG16, PAPOLA,
LY75, GALNT12, HFM1, LSM7, ST8SIA5, CLCN2, SYNJ1, CGAS, MEOX2, KLK5, CCNA1, KLF6, KCNK2, PRB3, REC114, CLCNKA, NXT2, ECT2L, BTBD10, DMC1, MAP3K13, SNTG2, OGFOD3, NHLH2, DSG2

Decreased expression (112):
CHCT1 CDH26 TUBA4B ZNF404 BMP5 FOXP3 CXCL2 SSTR1 CHRNG SCN3B CARD9 OR1B1 RORC HAS1 PTPN7 NPIPA8 PNLDC1 KCNE2 MEIG1 BTLA NRGN ADRA1B GUCY2D C10orf90 SIX3
EIF2AK3 KLHL34 TBXA2R PCDHGA7 GRIN3B UNC93A KLK14 SOSTDC1 CATSPERZ GPR146 SERPINB8 XKR3 TBX10 ISM2 ACTL8 LTB AIMP1 KCNK9 TUBB GATA3 MAMDC4 KLHL6 SEZ6L EPSTI1 ATP6V0A1
LHX4 TOM1 CENPX STAB2 VCF1 CD63 DTWD1 FPGS GDPGP1 DOP1B DGCR6L COA3 FNDC5 LAT VWA5B1 FAM131B ADAMTS9 KCNIP3 AMBP HSPBAP1 CAPN13 KCNC4 NUBP2 NECTIN2 CKS2
NRDC IDNK TEKTIP1 RAPH1 MINAR2 KCNJ11 HLA-E CAP1 SV2B EMILIN1 STXBP3 UCMA RNPC3 PRX MPI ARMH4 POLR3D LTBP1 SMIM3 LAGE3 ETFB NDUFS5 ATP6V0A2 SOHLH2 KRT18
FARSB TZMP1 CNTROB MSL3 STARD10 NR2C2 RPL35 UBE2M ARHGAP45 SUSD1 UBR5 APOBEC3F
